Set: LJP007 A549 24H-OTSSP167-0.12
Species: Homo sapiens
Database: Enrichr library LINCS L1000 Chem Pert
Set type: genes differentially expressed after treatment with a drug or compound
Resource: https://clue.io/

Up-regulated or higher (72):
- HLA-C (major histocompatibility complex, class I, C)
- CCN1 (cellular communication network factor 1)
- VEGFA (vascular endothelial growth factor A)
- SORT1 (sortilin 1)
- H1-2 (H1.2 linker histone, cluster member)
- GUCY1A1 (guanylate cyclase 1 soluble subunit alpha 1)
- CFB (complement factor B)
- HLA-A (major histocompatibility complex, class I, A)
- LOX (lysyl oxidase)
- TMT1A (thiol methyltransferase 1A)
- GPM6A (glycoprotein M6A)
- HLA-B (major histocompatibility complex, class I, B)
- CADM1 (cell adhesion molecule 1)
- BHLHE40 (basic helix-loop-helix family member e40)
- MAFF (MAF bZIP transcription factor F)
- CFI (complement factor I)
- ADAMTS1 (ADAM metallopeptidase with thrombospondin type 1 motif 1)
- ENPP2 (ectonucleotide pyrophosphatase/phosphodiesterase 2)
- EGR3 (early growth response 3)
- TCTN1 (tectonic family member 1)
- HLA-E (major histocompatibility complex, class I, E)
- STC2 (stanniocalcin 2)
- FOSB (FosB proto-oncogene, AP-1 transcription factor subunit)
- C1orf54 (chromosome 1 open reading frame 54)
- S100A1 (S100 calcium binding protein A1)
- TSPAN7 (tetraspanin 7)
- LAMP2 (lysosome associated membrane protein 2)
- NDUFA13 (NADH:ubiquinone oxidoreductase subunit A13)
- TIMP3 (TIMP metallopeptidase inhibitor 3)
- IFITM2 (interferon induced transmembrane protein 2)
- PABPC4 (poly(A) binding protein cytoplasmic 4)
- TF (transferrin)
- CCN2 (cellular communication network factor 2)
- SDC2 (syndecan 2)
- TSPAN3 (tetraspanin 3)
- ZNF331 (zinc finger protein 331)
- VARS1 (valyl-tRNA synthetase 1)
- ZBTB43 (zinc finger and BTB domain containing 43)
- SRRM2 (serine/arginine repetitive matrix 2)
- ATP6AP1 (ATPase H+ transporting accessory protein 1)
- FN1 (fibronectin 1)
- GEM (GTP binding protein overexpressed in skeletal muscle)
- NR4A1 (nuclear receptor subfamily 4 group A member 1)
- OBSL1 (obscurin like cytoskeletal adaptor 1)
- MT1E (metallothionein 1E)
- IGFBP7 (insulin like growth factor binding protein 7)
- ADIRF (adipogenesis regulatory factor)
- IFITM3 (interferon induced transmembrane protein 3)
- ZNF264 (zinc finger protein 264)
- GUCY1B1 (guanylate cyclase 1 soluble subunit beta 1)
- SNHG32 (small nucleolar RNA host gene 32)
- SERPINE1 (serpin family E member 1)
- THBS2 (thrombospondin 2)
- FGFR2 (fibroblast growth factor receptor 2)
- AGT (angiotensinogen)
- SULF1 (sulfatase 1)
- CES1 (carboxylesterase 1)
- SERPINA1 (serpin family A member 1)
- AMFR (autocrine motility factor receptor)
- GPX1 (glutathione peroxidase 1)
- ATF3 (activating transcription factor 3)
- GRIA2 (glutamate ionotropic receptor AMPA type subunit 2)
- AHCY (adenosylhomocysteinase)
- MAN2B1 (mannosidase alpha class 2B member 1)
- SCGB2A1 (secretoglobin family 2A member 1)
- APOC2 (apolipoprotein C2)
- ST6GALNAC5 (ST6 N-acetylgalactosaminide alpha-2,6-sialyltransferase 5)
- CUTA (cutA divalent cation tolerance homolog)
- EGR1 (early growth response 1)
- GADD45A (growth arrest and DNA damage inducible alpha)
- GPNMB (glycoprotein nmb)
- SCPEP1 (serine carboxypeptidase 1)

Down-regulated or lower (42):
- ADGRG6 (adhesion G protein-coupled receptor G6)
- AQP3 (aquaporin 3 (Gill blood group))
- ATP1B1 (ATPase Na+/K+ transporting subunit beta 1)
- CCNA2 (cyclin A2)
- CDK1 (cyclin dependent kinase 1)
- CENPA (centromere protein A)
- CXCL5 (C-X-C motif chemokine ligand 5)
- DCPH1 (damage control phosphatase 1)
- DNAJA1 (DnaJ heat shock protein family (Hsp40) member A1)
- ECD (ecdysoneless cell cycle regulator)
- GLOD4 (glyoxalase domain containing 4)
- HDAC2 (histone deacetylase 2)
- HMGCS1 (3-hydroxy-3-methylglutaryl-CoA synthase 1)
- HOXB7 (homeobox B7)
- HSPA1A (heat shock protein family A (Hsp70) member 1A)
- IVNS1ABP (influenza virus NS1A binding protein)
- KRT15 (keratin 15)
- MAGEA3 (MAGE family member A3)
- MAGEA6 (MAGE family member A6)
- MALL (mal, T cell differentiation protein like)
- MARCKSL1 (MARCKS like 1)
- MELK (maternal embryonic leucine zipper kinase)
- NFATC3 (nuclear factor of activated T cells 3)
- NFIB (nuclear factor I B)
- NMI (N-myc and STAT interactor)
- PBK (PDZ binding kinase)
- PDE4D (phosphodiesterase 4D)
- POLE2 (DNA polymerase epsilon 2, accessory subunit)
- POP4 (POP4 ribonuclease P/MRP subunit)
- PPP3CA (protein phosphatase 3 catalytic subunit alpha)
- RPP25 (ribonuclease P/MRP subunit p25)
- RPS11 (ribosomal protein S11)
- SLC27A2 (solute carrier family 27 member 2)
- SMC4 (structural maintenance of chromosomes 4)
- TBC1D4 (TBC1 domain family member 4)
- TMPO (thymopoietin)
- TOP2A (DNA topoisomerase II alpha)
- TSPYL5 (TSPY like 5)
- TXLNA (taxilin alpha)
- URI1 (URI1 prefoldin like chaperone)
- VAPB (VAMP associated protein B and C)
- VRK1 (VRK serine/threonine kinase 1)
